todralazine-1841
Homo sapiens, Harmonizome dataset CMAP Signatures of Differentially Expressed Genes for Small Molecules

Set type: small molecule perturbation
Association: gene-small molecule associations by differential expression of gene following small molecule perturbation
Measurement: gene expression by microarray

Increased expression (100):
ABAT, ACBD4, ACTN2, ACVR1B, ADA, ADAM23, AGPAT4, AMT, ANO10, AP2A2, APOBEC3C, APOE, ASGR2, ATP1B1, ATP5F1C, BBS4, BCORL1, BIK, BTF3P12, C1orf105, CACNB1, CC2D1A, CEP164, CHPF, COG4,
COX6A2, CSE1L, DLG4, DNAJA4, DYRK1A, EFNB3, EIF1AY, ENO3, EPHB6, EVA1B, FGF6, FGL1, FOSL2, FTCD, GK3, GRIK5, GRIP2, GRPR, GSTT4, HDAC7, HLA-DQB2, HOXC8, ICAM2, IFT122, KCNN3,
KDM5C, KIR2DL5A, L3MBTL1, LOC729164, LPAR1, MIIP, MLH3, MMP25, MPZL1, MYT1, N4BP2L1, NCOA1, NCOA2, NCOA3, NFKBIB, NRP1, NUMB, PDLIM7, PECR, PLCB4, PLXNA1, POM121L2, PRDX2, RAP1GAP, REST,
RET, RTEL1, SEMA4G, SERBP1, SFTPC, SH2D4A, SIDT2, SLC38A7, SMAD1, SMARCD3, SPG21, SRCAP, SUGP1, TADA3, TBC1D9B, TDRD3, TFEB, TMEM80, TNFRSF11B, TRBC1, TSPYL2, USB1, UTS2, WDR4, ZBTB40

Decreased expression (99):
ACAD8 AIRIM AMIGO2 ANKRD55 ATG2B BCL2L2 BPNT2 BSCL2 CCNJ CD37 CDIPT CDK9 CENPT CHST12 CINP CLDN15 CORO2A CREB3 DYM ECD EPS8 FIP1L1 FKTN FPGS GALE
GALT GTF3C4 GUSBP3 HPS6 HSF2 IFIT1 IP6K2 KIF18A LXN LYRM2 MAFB MCUB MED4 METTL8 MON1B MOSPD1 MPDU1 MTERF4 MYBBP1A MYNN NDUFAF7 NT5E NTHL1 NUDT1 OCEL1
PAGR1 PANK4 PCF11 PEMT PLAG1 PLEKHM2 PRKRIP1 PROSER1 PRRG4 RAB11FIP1 RCBTB2 RFNG RNASE6 SAR1B SETD6 SFMBT1 SLC35A5 SNX10 SPON2 SPP1 SRRD STAR STK25 SYNGR2 THOP1
TLN1 TMA16 TMEM106B TMEM186 TRAC TRPC4AP TSR2 TTF2 TYW2 UBTF UBXN6 UFSP2 USP11 VPS37C XAF1 YIPF3 ZBTB39 ZDHHC11 ZNF302 ZNF331 ZNF574 ZNF654 ZNF669 ZNF675
